Organism: Rattus norvegicus
Source: Enrichr library DrugMatrix
Set type: genes differentially expressed in rat or human cells and tissues after a compound
Resource: https://ntp.niehs.nih.gov/drugmatrix/

Up-regulated or higher (294):
Aanat Abhd14b Abhd8 Abtb2 Acp5 Adam10 Adora1 Adora3 Adra1b Adra1d Adra2b Akap4 Alox15 Alox5ap Alpk3 Amfr Ampd2 Anapc15 Apoa1 ARD1 Arhgap8 Arpc1a Asic3 Asxl1 Tat
Atp1a3 Atp5f1d Atp5po Atp6v1c1 Baat Bacc1 Bach1 Banf1 Brd2 Bsg C1qa C1qb C1qc Cabp7 Capn15 Capn9 Ccng1 Ccr5 Cd320 Chrna1 Chst10 Cish Clybl Cndp1 Copb2
Cotl1 Creg1 Crmp1 Ctdsp1 Cxhxorf38 Cyp1a1 Cyp1b1 Cyp2c22 Dapk1 Ddx24 Deaf1 Dhrs1 Dpf1 Dpm2 Dusp2 Dusp5 Eef1e1 Eef1g Efnb3 Emc6 Ercc3 Exoc3l4 Exosc2 Faap24 Fam89b
Farsb Fermt3 Fkbp1a Folr1 Foxa3 Gatad2b Gfra3 Ghdc Gldc Glmp Glod5 Gna15 Gorasp1 Gpha2 Grik5 Grm7 Grn Gss Gsta2 Gypc Hal Hcfc1r1 Hemgn Hmga2 Hmox1
Hnrnpf Hpn Hrg Hrk Ibsp Id3 Idh3g Ift38 Il2rb Inhbe Inpp5f Iqgap3 Isca2 Isy1 Isyna1 Jkamp Jun Katnbl1 Kcna2 Khk Kmt2b Kti12 Lage3 Lamtor1 Leng9
Lgals1 Limd2 LOC366772 Lrba Lrg1 Lsp1 Lyz2 Mag Manbal Map2k5 Map3k12 Map4k3 Mbd3 Mcpt1 Mgat1 Mgat3 Mgst1 Micu2 Mmgt2 Mmp2 Mob1a Mob2 Mov10 Mrpl18 Mrps11
Mrps5 Msrb1 Muc17 Musk Myo9a Naxe Ncoa3 Ndufb8 Nedd4 Neu2 Nipsnap1 Nlgn2 Nptxr Nr0b1 Nrbp1 Numb Or7a38e Orm1 P2rx2 Pabir1 Padi3 Papss1 Pcmtd2 Pcna Pcsk7
Pcyt1a Pdcd6ip Pecr Pfkl Pgap6 Pglyrp1 Phospho1 Pip5k1c Pkd2 Pklr Plat Pld2 Pola2 Polr2c Polr2i Pom121 Popdc2 Ppm1f Ppp1ca Ppp1cc Ppp1r18 Ppp4r3a Prdx2 Prelid1 Prf1
Prph Prpsap2 Psma1 Psmb10 Psmd11 Psmd13 Psmd3 Psme1 Ptafr Ptgds Ptpa Ptpn7 Puf60 Pycard Rab43 Rai14 Rapsn Rbm3 RGD1561181 Rgr Rhoc Rmnd5a Rpl29 Rpl39 Rpl6
Rps17 Rps3a Rps5 Rrp7a RT1-Da S100a9 S100b Sars1 Scn4a Scoc Sdhb Selenop Septin5 Serpina3m Serpind1 Serpini2 Sert1 Setd1a Sft2d1 Sh2b1 Shmt2 Slc14a1 Slc25a33 Slc39a4 Slc4a1
Slc6a18 Slc6a8 Slc7a12 Slc7a7 Slk Slpi Smad5 Smco4 Smox Sms Snrpa Spon2 Src Srm Stmp1 Stx1b Suox Tacr1 Thpol1 Tle5 Tln2 Tmem158 Tmem176a Tmem41a Tnf
Tnfsf12 Tp53 Tpsb2 Tpt1 Trak2 Trnt1 Tuba1b Ubqln4 Ucp2 Usp2 Vamp2 Vipr1 Vps29 Vps51 Ybx1 Ypel3 Ywhag Zfp787 Zranb3

Down-regulated or lower (306):
Abtb1, Actl6a, Afg3l2, Ahcy, Akap17a, Alas2, Ankrd10, Ankrd13c, Anp32e, Anxa1, Ap1s2, Ap2m1, Arhgap11a, Arhgdib, Arhgef18, Arhgef3, Arl5c, Arl6ip5, Arl8b, Arrb2, Atp2b1, Atp5f1a, Atp5f1c, Atp5mc1, Atp5mc3,
Atp6ap2, Atp6v1a, B3GNT1, Bpgm, Brox, Bst1, C17h6orf62-ps1, Ca2, Calm2, Calm3, Casp2, Ccdc47, Ccl6, Ccni, Cd37, Cd44, Cd74, Cdc50a, Cdipt, Cdk1, Cdkn2c, Cdv3l1, Ceacam1, Cenpt, Cert1,
Cfl1, Cggbp1, Chchd3, Chmp5, Chtop, Clk3, Cltc, Cnot10, Cnot8, Cnot9, Cnp, Cnppd1, Commd8, Cops4, Cr1l, Cxxc5, Ddx54, Derl1, Diaph1, Dnajc9, Dnmt1, Dstn, Dusp7, Dync1i2, Eif4e,
Eif5, Eif5b-ps1, Emb, Emc10, Eri1, Fam111a, Fbxo7, Fbxw5, Fcnb, Fem1b, Fgl2, Flna, Furin, Gbe1, Gda, Git2, Glcci1, Gle1, Glul, Gmfg, Gpsm3, Gripap1, Gusb, H2ax, Haus4,
HIAT1, Hmbs, Hmgb1, Hmgb2, Hmgn1, Hmgn3, Hnrnpk, Hnrnpm, Hp1bp3, Hprt1, Hspa5, Hspa8, Hspe1, Igfbp5, Incenp, Ints14, Ip6k1, Itpa, Kel, Kmt5a, Lcn2, Lcp1, Ldha, Ldhal1, Lig4,
LOC120102456, LOC685548, Lsm14a, Lsm5, Ltap1, Lyl1, Lypla2, Macroh2a1, Memo1, Mfn2, Mier1, Mki67, Mknk1, Mkrn1, Mmp14, Mpp1, Mrfap1, Msl1, Msl2, Mta2, Mthfd2, Mxd4, Myadm, Myh9, Ncapd2,
Ndufa5, Nedd4l, Nfe2, Cbfb, Nme2, Npm1, Npy, Nup107, Nup210, Pacc1, Pan3, Pcbp1, Pdia3, Pgam1, Phb2, Pmpca, Polr2g, Ppp1cb, Prc1, Prg2, Prkdc, Prps1, Prr13, Psma4, Psma6,
Psmc2, Ptcd3, Ptpn11, Ptpn6, Rab11a, Rab24, Rab6a, Rac1, Racgap1, Rack1, Ranbp9, Rassf5, Rbbp7, Rbis, Rbm10, Rbm39, Rbm8a, Rere, Resf1, Rfc3, Rmi1, Rnasel, Rnaset2, Rnf10, Rnf130,
Rpl10, Rpl12, Rpl23, Rpl32, Rps10, Rps11, Rps15, Rps19, Rps20, Rps6, Rps8, Rpsa, Rsad2, S100a4, Sdcbp, Sec11a, Selenof, Selenow, Serbp1, Serf2, Sf3b2, Sf3b3, Sfpq, Sh3bgrl3, Skap2,
Slc30a9, Slc40a1, Smap2, Snrnp27, Snrpb, Snrpel1, Snw1, Snx5, Sod1, Sod2, Son, Sparc, Spcs3, Spop, Sptbn1, Srgn, Srsf5, Ssr2, Stk10, Stmn1, Stt3b, Sub1, Swi5, Syvn1, Tagln2,
Taldo1, Tardbp, Tbce, Tcp1, Tfam, Tfrc, Thada, Tln1, Tm9sf1, Tmcc2, Tmed2, Tmed7, Tmed9, Tmem14c, Tmem183a, Tmem50a, Tollip, Top1, Topbp1, Tprg1l, Trappc13, Trim27, Tsc22d4, Tspan3, Tubb4b,
Txn1, Tyrobp, Uba2, Ube2b, Ube2j2, Ubl3, Uhrf2, Uqcrh, Urod, Use1, Uso1, Usp32, Usp33, Vdac2, Vdac3, Vim, Vwf, Wbp2, Wdr1, Wdr13, Xpo1, Xpo7, Ybx3, Ypel4, Ywhah,
Zc3h15-ps3, Zfand6, Zfc3h1, Zfp36l1, Zfp36l2, Zup1

Gene list: Bithionol-59 mg/kg in Corn Oil-Rat-Bone marrow-1d
